CCDC88C
Homo sapiens, CM4AI KOLF21J CRISPRi Gene Perturbation Atlas, Harmonizome

Up-regulated genes (245):
GTF2IRD1, VWA3A, PRG4, TXNDC16, ATMIN, STOM, ANGPTL8, CCL19, GBP4, C16orf54, FAM217B, ZRSR2, TCF7L1, ATXN7L1, LTB, SELP, TPM1, PRR29, DNAJB13, ADAP1, FGL2, AXIN2, ASCL3, SOCS7, HORMAD2,
PERM1, USP4, SLC25A27, ARHGEF15, TAL1, RGPD4, HTR1B, LDB3, LRRC10B, ALDH5A1, NDP, SFXN4, TPSD1, ZMAT4, LXN, CDH19, LGSN, CDKN2B, PCDHGB4, ACAD9, HES3, SDR16C5, STARD4, MYBPC3, JCHAIN,
ABCC12, OR10A4, SMIM34, NDRG1, MYO1C, CSMD1, NECAB1, GSTA1, MOS, MBOAT4, DERPC, FNDC9, PIH1D2, LMF2, RASSF10, CCDC194, PTCD2, AMPD1, TEX48, C21orf140, SLC6A1, TNN, ARR3, PIGZ, TIMM23B,
CFH, GALR3, GLUD2, CRX, FAM209B, HTR2A, PAX6, DNAJC5G, CIMIP7, ZNF503, NCOA6, OCSTAMP, TECRL, ARL17B, KCNE1, PSORS1C1, RETSAT, IL5RA, SEL1L2, NUP35, SERHL2, SPINK13, NKX6-2, ANGPTL6, MAGED4B,
NASP, CERKL, ABCA13, GRPR, DNER, ZNF212, PPM1H, CFB, INSYN1, SYNJ1, CALHM3, MTMR11, FGF7, NEU4, OR51M1, ALPG, IL23R, OVGP1, SMARCC1, LRRC25, SLC17A3, S100Z, CD96, SERPINC1, F2RL2,
DBX2, IL36B, RNF151, FAM135B, GOLGA8O, TBATA, ADAM2, COL16A1, WDR75, STX11, CELF6, POM121L2, GJA4, ANK2, TEKT5, STK10, IRAG2, PLSCR3, FOXN2, UNG, FBXL16, RAB36, CITED1, MLC1, PRPF39,
SNX25, CKM, NCKAP1L, KRT20, FAM9B, CHAD, OR5V1, ORMDL3, MT4, TUBA4B, M1AP, ROPN1B, IL1R1, PDF, HTR3E, REPS1, SLC16A12, NTF3, DYNAP, LOC122526780, OSTN, TM4SF20, CAPSL, MAU2, DNALI1,
FRA10AC1, RSPH10B, CES1, SLC66A3, FAM177B, PCDH11X, CD80, PROM2, MCM3, OSGIN1, ARHGAP15, PCDHGB5, SARNP, TDO2, TPBGL, LRRC70, TBC1D5, CD226, ZNF644, IP6K2, TEK, PLA2G2C, CCL5, OR6C2, SLC22A11,
LY6S, EXPH5, EXOC4, NTRK1, NIBAN3, GAB1, SLC17A6, OC90, SYT5, PRKAA2, NLRP5, HMGCS2, CFAP43, NACA2, RASGRP4, TSPYL2, AIRE, SPINK14, PDCD1, CIMIP3, CXorf58, C20orf204, PTGS1, OS9, P2RX3,
SLC26A5, CTXND2, TBC1D3L, SPRR2F, KCNJ15, ELF1, TAS2R46, EPHB3, C9orf40, TRPS1, PDYN, COL6A5, CSF1R, ITPKA, MRPL2, ALX3, PECAM1, KLHL18, MICU1, HMBOX1
